MELK knockdown 96h A375
Homo sapiens, Enrichr library L1000 Kinase and GPCR Perturbations

Set type: genes differentially expressed after knockdown, knockout, mutation or overexpression of the named gene
Resource: https://clue.io/

Up-regulated or higher (300):
ABCC9, ACTL8, ADAM18, ADAM2, ADAM22, ADARB1, ADARB2, AGGF1, ALPI, AMELX, ANKMY1, ANKS1B, AP5Z1, APC, AQR, ARB2A, ARVCF, ATXN3, AVPR1A, B3GALT1, BAZ2A, BBS9, BRAP, BRD9, BRME1,
BTRC, C14ORF56, CA5B, CACNA2D1, CACNB2, CAMK2A, CAMTA2, CARF, CCDC33, CDK13, CEP164, CFAP46, CLCN4, COLQ, CPLANE2, CPLX2, CRHR1, CSNK1D, CT62, CUL7, CUL9, DCAF13, DDX27, DDX42, DGKB,
DGKQ, DLG2, DLG4, DLGAP4, DLK2, DNAJC28, DND1, DOCK3, DOP1A, DPH5, DPY19L1P1, DTNA, DTX2P1-UPK3BP1-PMS2P11, DVL2, EFCAB6, ELAC1, ELMO3, ENGASE, EPB41L5, EPM2A, EPOR, ERCC3, ESS2, FAM174B, FAM182A,
FAM182B, FASTKD4, FGF12, FNDC11, FOXD3, FSCN2, GABPB1-IT1, GABRR1, GALR2, GBX1, GCDH, GCK, GFOD1, GGA1, GGT5, GJC2, GLP2R, GNAO1, GNAT3, GON4L, GPLD1, GPR25, GPR63, GRID2, GRM1,
GRM7, GTF2A1, GUCY1A2, GUCY1B2, HCG4, HECW1, HPCAL4, HRH4, ICAM5, IDS, IFNW1, IFT27, IGHA1, IMPG2, INO80B, IRAK4, IST1, JPH2, JPH3, KANK3, KCNE1, KCNJ10, KCNJ4, KCNJ9, KCNV1,
KDM4A, KDM8, KIAA0319, KIAA1614, KIF25, L3MBTL1, LCOR, LIAS, LIMK1, LINC00588, LINC02249, LMX1B, LOC100288594, LOC92249, LPAR4, LUC7L, LY6G6E, MADD, MAGEL2, MAML3, MAP2K5, MAPK11, MAPKAPK5-AS1, MAPRE2, MASP2,
MCF2, MCF2L2, MCM3AP, MED12, MEF2D, MFAP3L, MGAT4C, MORC2, MRM1, MTUS2, NEU2, NEURL1, NFKBIE, NIPSNAP3B, NOC4L, NPC1, NPY4R, NR1I2, NRXN1, NT5M, NTN3, NUDCD3, NUDT7, NXPH3, NYX,
OBSCN, OGA, OSBPL7, P2RX2, P4HTM, PCDHGA11, PCDHGB5, PCGF3, PCYT1B, PDCD1, PEX16, PEX5L, PHF20, PHF20L1, PIGL, PIK3C3, PLA2G6, PMS2P4, POLR2J4, PPP6R2, PRKACG, PRKAR1B, PRKCQ, PRKG1, PRO2964,
PRR14L, PSKH1, PWAR5, PYHIN1, R3HDM1, RAB3GAP1, RAD17, RAP2B, RBM12B, RBP3, REPS1, RGS6, RHPN1-AS1, RIMS1, RIMS2, RNF185, RNF216, RPA4, RPL23AP53, RTEL1, RXRB, SCAMP1, SCN8A, SH3PXD2A, SHANK1,
SHANK2, SHH, SIRT5, SLC25A4, SLC49A3, SNRNP200, SPATA1, SPATA31C2, SPATA6L, SPICE1, SPOCK3, SPTB, SRD5A2, SREK1IP1, SRPK3, SSTR3, ST8SIA3, STXBP5L, STYXL1, SUGP1, SUN1, TAF9B, TAS2R14, TAT, TCF20,
THAP9, TLX2, TNFRSF4, TNPO2, TOP3B, TRAFD1, TRGV5, TRIM33, TRIM48, TRMT9B, TRPC5, TTC12, TTLL5, TULP1, TUT1, UBA6, UNC13A, URGCP, USP27X, USP34, VPS33B, WDTC1, WRN, WRNIP1, XIAP,
YTHDC1, ZBTB7A, ZC4H2, ZFR2, ZKSCAN8, ZNF224, ZNF225, ZNF254, ZNF3, ZNF335, ZNF419, ZNF440, ZNF460, ZNF471, ZNF506, ZNF518A, ZNF576, ZNF638, ZNF675, ZNF75D, ZNF771, ZNF821, ZNF839, ZSCAN2, ZSWIM1

Down-regulated or lower (300):
ABI2, ABRAXAS2, ACAA1, ACTG1, ADAM10, ADAM5, ADAMTS8, ADGRE3, AMBN, AMELY, ANGPT4, ANXA2, AOC2, APBB1, ARHGEF11, ARK2N, ARMC8, ARR3, ASB4, ATXN3L, AUNIP, B3GALT5, B4GALNT1, C1orf105, C3orf36,
CA1, CATSPERG, CCR4, CCR8, CD28, CDC42EP2, CDKL5, CHRD, CHRM2, CHRNB3, CLEC1A, CLTA, CMA1, CNGB3, CNPPD1, CNTLN, CNTN6, CNTNAP1, COL19A1, COL4A3, CPN1, CREBBP, CRYGC, CSF2, CSNK1G1,
CTDSPL, CYP2A7P1, DCLK2, DDX28, DELEC1, DGCR11, DKFZP434C153, DLD, DLGAP1, DNAH2, DNAJB12, DNAJC11, DNM1, DOLPP1, EDRF1, EFR3B, EMC1, EMC3, ERCC8, ERICH1, ESRRB, EXOG, EYA3, FAM86C1P, FEV,
FGF16, FGF17, FGF22, FGF23, FLT3LG, FOXD2, FOXE3, FRAS1, FTSJ1, GABRA3, GFRA2, GFRA3, GJA5, GLRA1, GNL3LP1, GP5, GPR39, GPR50, GPX5, GSN-AS1, GTF2A2, GUCA1B, H2BC11, H3-4, H4C6,
HES2, HFE, HOXB8, HS3ST3B1, HSD17B3, HTR3B, ICMT, IFNA16, IFNA2, IFNA5, IFNA7, IFNB1, IKZF2, IL17A, IL24, IL3, IL4, ILK, INCENP, ING1, ITGB3, JPT2, KANK1, KAT8, KCNA2,
KCNK7, KCNQ1, KCNQ3, KIAA0408, KIF15, KIR3DX1, KLHL1, KLK15, KRT12, KRT37, KRT38, KRT84, KRTAP1-3, KRTAP5-9, KSR1, LAMP2, LBR, LDHB, LHCGR, LIM2, LIMD1, LINC00474, LOC100507164, LOC441601, LOC51145,
LOC729799, LPAL2, LPCAT3, LPGAT1, LRCH3, LRRC75B, MAGEC2, MAGEC3, MAL, MAN1A2, MAP3K14, MAS1, MCPH1, MELK, MGAT5, MIP, MMP16, MRPL20, MRPS16, MT1X, MT2A, MTNR1A, MUSK, MYCNOS, MYO3A,
NAA11, NECTIN1, NEUROD4, NHEJ1, NKX6-1, NOL12, NOX3, NPAS3, NPY2R, NR6A1, NRG2, NSUN7, NUP85, OAS1, OAZ3, OPRM1, OR10C1, OR12D2, OR1A1, OR2B6, OR2J2, OR2J3, OR2S2, OR3A1, OR3A2,
OR52A1, OR5I1, OR7C1, OSBPL10, OTUD7B, PADI4, PAFAH1B2, PCSK6, PDE12, PDX1, PFDN1, PFN1, PGP, PIGO, PLK4, PPP2CA, PRKN, PYGO1, RAB27A, RAB3D, RABIF, RAD51, RARB, RBMS3, RBMY2FP,
RCVRN, RDH8, RGS11, RGSL1, RNF13, RNF14, RPL28, RPL32, RPLP0, RPS13, RPS15, RRH, SAGE1, SCN10A, SCN11A, SCN7A, SCNN1D, SCNN1G, SCTR, SEMA4G, SERP1, SIRPB1, SLC14A2, SLC25A30, SLC35D2,
SLC5A7, SNRNP25, SNTB2, SNX19, SOX14, SPTLC1, SS18L2, ST3GAL4, STK24, STRA6, SUCLG2, SYPL1, TAAR3P, TACR1, TAF6L, TAS2R7, TAS2R8, TBL1Y, TBXAS1, TCP10L3, TEX13A, TFDP1, TFDP3, THAP11, TLX1,
TMEM115, TOP3A, TRIO, TRMO, TSPY1, TTC22, TUBA8, TYRO3, UBAP1, UCP3, ULBP1, VAC14, VCP, VN1R1, VPS53, WNT16, ZDHHC18, ZFP37, ZIC4, ZNF197, ZNF208, ZNF280A, ZNF41, ZNF507, ZNF668
